Organism: Mus musculus
Source: Enrichr library RNAseq Automatic GEO Signatures Mouse
Set type: genes differentially expressed between conditions of a GEO RNA-seq study

Up-regulated or higher (250):
5031439G07Rik, AA986860, Abcc4, Abhd2, Adamts15, Afp, Ank1, Ankrd13a, Ankrd33b, Apoa4, Arap2, Arhgap17, Arhgap10, Arhgef16, Ass1, B4galt5, B4gat1, Barx1, Bcl9l, Bco1, Bltp3a, Cadm4, Ccn2, Ccser1, Cd44,
Cdhr5, Cdkn1a, Celf2, Chst1, Cideb, Cltb, Col14a1, Col4a2, Colgalt1, Cped1, Cpm, Cpt1a, Crat, Crim1, Crtc3, Ctdspl, Cuedc1, Cul7, Cxcl12, Cxcl15, Cys1, D630045J12Rik, Dctn1, Ddah1, Ddhd1,
Dgat2, Dgkh, Dlx6, Dsp, Eeig1, Efna1, Ephx2, Epop, Erdr1x, Exoc3l2, Ext2, Fam124a, Fcgrt, Fhdc1, Fhod1, Flii, Flnb, Fmn1, Fmo1, Foxb1, Gaa, Gadd45a, Gak, Gas2l1, Gbp4,
Gdpd5, Git2, Gjb2, Gli1, Gm10240, GM11027, Gm13255, Gm13370, Gm21988, Gm2531, Gm7609, Gm9403, Gpr137b, Gria1, Grn, Gsn, Gstm1, Gys1, H2-Q7, Hnf1b, Hsd17b2, Hsdl1, Ifngr2, Il17rc, Inka2,
Iqgap2, Irgm1, Itgb4, Jak1, Jak3, Jchain, Kcnk6, Kctd11, Kctd6, Klf5, Kng1, Lad1, Lamb2, Large2, Ldlrap1, Letmd1, Lix1, Lmna, Man2b2, Map4, Ebf3, Marchf4, Mgat4b, Misp, Mme,
Mmp15, Mroh1, Mtss1, Muc6, Mvp, Myh8, Mylk, Myo15b, Myo1c, Myo5b, Naaa, Ncoa4-ps, Necap2, Nfatc1, Niban1, Nkain3, Nr5a2, Nucb1, Oasl2, Onecut2, Parva, Pcyt2, Pdlim1, Pdxk, Peg10,
Pik3r1, Pip5k1c, Pknox2, Pkp1, Plagl1, Plcd3, Pld2, Plekhh2, Plk3, Plod3, Plpp3, Pou3f3, Ppargc1b, Ppp1r14d, Prdm11, Prr5l, Psmb8, Ptch1, Ptger1, Ptpn14, Ptpn21, Ptprk, Ptprm, Rab11fip5, Rabgap1l,
Rai2, Rassf8, Rec8, Reep4, Rgs9bp, Rinl, Rnf208, Rnf213, Rnpep, Rnpepl1, Rrbp1, Rreb1, Rxra, S1pr1, Sack1h, Sdc4, Sdk1, Sema3e, Serinc5, Serpina10, Sesn2, Six3, Slc30a3, Slc35f1, Slc49a4,
Slc6a4, Smagp, Smarca2, Sord, Sox1, Sox5, Sox6, St14, St6galnac2, Stum, Sulf2, Susd2, Syngr2, Tapbp, Tbc1d24, Tead3, Tex19.1, Tex2, Tfap2a, Tgfbi, Tgm1, Ticam1, Timd2, Tinagl1, Tm4sf5,
Tmem163, Tmem184b, Tmem47, Tmem8b, Tmem94, Tnrc18, Trpv6, Tshz1, Ttc28, Txnip, Ugt1a6a, Ugt1a7c, Usp17la, Utrn, Vat1, Vdr, Vmn1r-ps135, Vps9d1, Wnk2, Xylb, Zfp36l1, Zfp423, Zfp593os, Zfp703, Zmiz1

Down-regulated or lower (250):
2210408I21Rik, Abca4, Abcc8, Acsl4, Adamts10, Adamts3, Apex1, Armcx2, Atcay, Atp8a1, Bahcc1, BC055324, Bcam, Bmerb1, Brinp1, Ca14, Cacna1g, Cacna1h, Cacng8, Casp3, Casp8ap2, Ccnd1, Ccne1, Cd24a, Cdca7l,
Cep76, Cer1, Chga, Chmp4c, Chrd, Cnksr2, Col23a1, Cripto, Crlf1, Csrnp1, Ctxn1, Cxcr4, Dapk1, Des, Dgkk, Dimt1, Dkk1, Dll3, Dnmt3a, Dnmt3l, Dse, Dtx1, Efna5, Eif1ax, Elavl2,
Elavl3, Epor, Eras, Etv1, Etv4, Exoc3l, Exosc9, Fat3, Fgf4, Fgfrl1, Fndc4, Foxd3, Foxh1, Fscn1, Fsd1, Fut9, Fzd5, Fzd8, G3bp2, Gabra3, Garem2, Gas1, Gdf1, Ggct, Gm11627,
Gm38356, Gm8281, Gng3, Gpc4, Gpr161, Gprin1, Grb10, Gsc, Hdx, Hhex, Hook1, Idi1, Idi1-ps1, Ifit2, Ift74, Igfbp2, Igfbp5, Igsf9, Ina, Irs4, Isyna1, Jade2, Jakmip2, Jph4, Kcnb1,
Kcnj5, Kif1a, Kifc2, Klf7, Klhdc2, Klhl23, Kpna3, L1td1, Laptm4b, Ldb2, Lefty1, Lhx1, Limd2, Lin28a, Lin28b, Lrch2, Lrig3, Lypd6b, Mal2, Gckr, Map7d3, Mapk8ip2, Mat2a, Mbtd1, Med30,
Mex3a, Mical1, Mmp25, Mrc2, Msantd3, Myh10, Ncs1, Ndrg2, Neto2, Arc, Nptx2, Nr3c1, Nudt19, Nxph1, Otx2, Pbx1, Pcbp4, Pcdh7, Pcnx2, Pcolce2, Pcsk9, Pcyt1b, Pde3b, Pdp1, Pdzd4,
Phf6, Pik3r3, Pitpnc1, Plcb2, Poglut2, Pou5f1, Prkd3, Prmt1, Prps1, Prps2, Prrg4, Psip1, Psors1c2, Ptgis, Ptpn4, Pycr2, Rarg, Rasgrp2, Rasl11a, Rhobtb3, Rnf145, Rps6ka2, Rragb, Sash1, Scn1a,
Sema4c, Senp3, Sephs1, Septin3, Sertad4, Sfrp1, Sfrp5, Sinhcaf, Slc13a3, Slc35d3, Slc35f2, Slc39a10, Slc4a7, Slc7a3, Slitrk5, Smim13, Sms, Snap47, Sox12, Spata13, Speg, Spred3, Srl, Ssbp3, St8sia3,
Stk39, Stxbp6, Sult4a1, Syce2, Tbkbp1, Tbl1xr1, Tcfl5, Tdgf1-ps1, Tent5b, Tet3, Tex9, Tfdp2, Thbs3, Tlcd3b, Tma16, Tmem121, Tmem229a, Tnfsf11, Tor3a, Tro, Tspan6, Ttc27, Ttpa, Tubb3, Tubb4a,
Twsg1, Ube2g1, Ubr7, Uchl1, Uck2, Umps, Usp44, Vash2, Wdr43, Wdr86, Xkr7, Xtbd1, Zbtb8a, Zcchc18, Zcchc3, Zdbf2, Zfp105, Zfp280c, Zfp281, Zfp467, Zfp57, Zfp644, Zfp867, Zfp945, Zik1

Set: Pluripotency Zfp281 Coordinates Epiblast GSE93043 1
Study: GSE93043
